# Apobec Recessive Dystrophic Epidermolysis GSE111582 1

Organism: Homo sapiens
Source: Enrichr library RNAseq Automatic GEO Signatures Human
Set type: genes differentially expressed between conditions of a GEO RNA-seq study

Up-regulated or higher (250):
AAK1 ABL2 AC233755.1 ADAM12 ADAM19 ADAMTS12 ADAMTS2 ADM AIM2 AJAP1 AL034550.1 ALDH1L2 ALPK2 AMIGO2 ANKRD29 ANXA1 AREG ARHGAP1 ARHGAP17 ARHGAP21 ARTN BASP1 BGN BMP1 CARHSP1
CCL3 CCL4 CCM2 CCN1 CCN4 CCNYL1 CD300LF CDH3 CEMIP2 CGAS CH17-212P11.4 CHPF CHST11 CIB1 CMIP CNGB1 COL11A1 COL12A1 COL4A1 COL5A1 COL5A2 COL5A3 CREB3L2 CUX1 CXCL1
CXCL13 CXCL2 CXCL3 CXCL8 CXCR4 CYP27B1 DAPK3 DCBLD1 DENND2B DSC2 DSCAM DYRK3 E2F3 EFHD2 EHD2 ENPEP ENTPD7 EPGN ESM1 FAP FAT1 FBLIM1 FBXW10B FMNL2 FMNL3
FN1 FNDC3B FOXD1 FSCN1 FTH1 FXYD5 FYB1 GJC1 GNA12 GPR78 GSDME HAS3 HEPHL1 HOMER3 HOXD11 HS3ST3A1 HTR7 ICAM1 IFNWP19 IGHM IGHV4-61 IL1B IL24 IL4R INHBA
ISG20 ITGA1 ITGA3 JUN KCNK10 KHDC1L KLF7 KRT16P2 KRT16P3 KRT16P6 KRT17 KRT17P1 KRT17P2 LAMB1 LDLR LGALS9C LIMK1 LIPG LOXL2 LTBP2 LUZP1 LYPD1 MAP3K5 MARCKS MARK1
MDFI MDK MEAK7 MFAP2 MMP1 MMP10 MMP11 MMP14 MMP3 MN1 MTCL1 MTHFD1L MXD1 MYH10 MYH9 MYO1B MYO5A NAV1 NETO2 NID2 NOX4 NRIP1 NRP2 NXN OSBPL3
PACS1 PAPPA PCED1B PDLIM7 PHLDA1 PHLDB2 PI3 PITX1 PLAUR PLBD2 PMEPA1 PSMC1P10 PTGS2 PTHLH PTK7 RFTN1 RGS1 RGS4 RNF19B RP11-470B22.1 RP11-599B13.6 RP11-603B24.1 RP11-615I2.3 RP11-69L16.6 RRBP1
RUNX2 S100A2 S100A7A SAMD9 SEC24D SERPINB1 SERPINE1 SESN2 SH2D2A SH2D5 SH3TC1 SIRPA SLAMF7 SLC16A1 SLC16A3 SLC20A1 SLC22A23 SLC2A3 SLC2A9 SLC7A5 SLC9A1 SMIM3 SOCS3 SORL1 SPECC1
SPHK1 SPRR2A SPRY4 SRC SRPX2 STC2 STK17A STON2 SUGCT SULF1 SULF2 TANC2 TDO2 TENM2 TENM3 TGFB1 THEMIS2 TM4SF19 TMEM132A TMEM184B TMEM256-PLSCR3 TMPRSS11D TNC TNFAIP3 TNFAIP6
TNFRSF21 TNPO1P2 TOP1 TOR4A TREM1 TSC22D2 TTYH3 TUBB3 TYMP UBE2V1 ULBP2 UNC13D UNC5B UPP1 USB1 USP43 VAV2 VMP1 VPS37B WDR91 XDH ZFHX4 ZFP36 ZNF469 ZYX

Down-regulated or lower (250):
AADACL2, ABCA10, ABCA3, AC025335.1, ACER1, ACVR2A, ADRA2B, AK7, ALDH3A2, ALX1, ANKRD30A, AQP4, ARHGEF26, ARK2C, ARMCX6, ARSF, ASAP3, ATL1, ATP13A5, ATP6V1C2, AWAT2, BCHE, BRSK2, BTBD16, BTC,
C10orf90, C14orf132, C1QTNF9B, CA1, CA11, CA3, CABLES1, CACNB4, CADM2, CAMK1D, CARMIL3, CASKIN1, CCDC74B, CCL27, CCN3, CDH22, CDON, CES4A, CFAP73, CGN, CHP2, CLEC2A, CNTN2, COBL, COL21A1,
CT476828.21, CT476828.5, CYB561D1, CYB5A, CYP2W1, CYP4B1, CYP4F12, DCST1, DCST2, DCT, DEFB108B, DEGS2, DIPK1C, DLG2, DUX4L25, EEF1DP1, EFHC2, ELL3, ELMOD1, EPHB6, EPHX2, ERICH5, FAAH2, FAM167A, FAM182B,
FBN3, FGF22, FLG2, FOXJ1, FRY, GAN, GAS7, GATA3, GATM, GDF7, GIPC2, GLB1L2, GLS2, GPLD1, GPRASP2, GPRIN2, GPT, GREP1, GRIA4, GRID2IP, GSTA3, GSTA4, GULP1, HAL, HLF,
HOXA5, HS3ST6, ID4, IL11RA, IL34, IL37, IRS4, IRX3, IRX5, ITM2A, KCNK7, KIAA0319, KIF1A, KPLCE, KRABD1, KRT12, KRT128P, KRT2, KRT20, KRT39, KRT72, KRT77, L3MBTL4, LAMB4, LCE1A,
LCE1B, LCE1C, LCE1D, LCE1E, LCE2B, LCE2C, LCE4A, LCE5A, LCE6A, LGI3, LIFR, LMO1, LONRF1, LORICRIN, LRIT2, LRP1B, LRP4, MANEAL, MAPT, MARCHF3, MATN4, MFAP3L, MLANA, MST1L, MT4,
MYOM2, NHLH1, NMNAT3, NRTN, OCA2, OR7E28P, OR7E47P, ORAI1, OVCH2, PAX2, PCSK2, PCSK5, PHGDH, PHYHD1, PHYHIP, PLAAT1, PLP1, PM20D2, PMEL, POTEM, POU2F3, PRAMEF14, PRLR, PRODH, PSAPL1,
PTGER3, PYDC1, ROCK1P1, RORA, RP1-172B20.6, RP11-255H23.2, RP11-64D22.1, RP11-835E18.4, RP11-98L5.5, RPS6KA6, SCN10A, SEMA4G, SEPTIN5, SERPINA12, SERPINB12, SFTPC, SGCG, SLC16A10, SLC16A14, SLC22A31, SLC24A5, SLC26A5, SLC46A2, SLC47A1, SLC6A17,
SMIM10L2A, SOSTDC1, SOX21, SOX5, SPMAP2L, SPTSSB, SUSD2, SVIP, SYNGR1, TAC1, TCEA3, TF, TFAP2B, THEM5, TINCR, TMEM116, TMEM25, TNFRSF19, TPRG1, TRPM1, TRPV6, TTC23L, TUBB4A, TXNP5, TYR,
TYRO3, TYRP1, UGT1A4, UGT1A6, UGT1A7, USH2A, VWA2, VWC2, WIF1, WNK2, WNT16, WNT2B, XIRP2, XKR4, YBX2, ZBTB7C, ZC2HC1A, ZFP3, ZG16B, ZNF229, ZNF302, ZNF420, ZNF682, ZNF711, ZNF879

Study: GSE111582
